# LJP006 SKBR3 3H-radicicol-1.11

Organism: Homo sapiens
Source: Enrichr library LINCS L1000 Chem Pert
Set type: genes differentially expressed after treatment with a drug or compound
Resource: https://clue.io/

Up-regulated or higher (47):
BAG3, LY6E, CD9, VCAN, SPEN, CELF2, ST3GAL5, HSPH1, PDZK1IP1, HCAR3, PRAME, CDH2, HSPB1, DNAJB1, DDIT4, HERC5, IER5, DMBT1, AGR2, HERPUD1, HSPA1A, JMJD6, NFAT5, PLBD1, OAS1,
HSPA6, RAMP1, HMOX1, CACYBP, IFIT3, OAS3, SERPINH1, POLR1D, ATP10B, FXR1, RETREG1, DNAJB4, NRN1, IFI6, KCNJ2, NT5E, HSPA8, ZFPM2, IFIT5, RPS4Y1, HLA-DQA1, EPS8

Down-regulated or lower (27):
- ANXA3 (annexin A3)
- BASP1 (brain abundant membrane attached signal protein 1)
- CA12 (carbonic anhydrase 12)
- CALML5 (calmodulin like 5)
- CLIC3 (CLIC family member 3)
- COG7 (component of oligomeric golgi complex 7)
- CXCL9 (C-X-C motif chemokine ligand 9)
- CYP1B1 (cytochrome P450 family 1 subfamily B member 1)
- GATA2 (GATA binding protein 2)
- HES1 (hes family bHLH transcription factor 1)
- ID2 (inhibitor of DNA binding 2)
- ID3 (inhibitor of DNA binding 3)
- IER3 (immediate early response 3)
- KRT14 (keratin 14)
- KRT17 (keratin 17)
- LRRC17 (leucine rich repeat containing 17)
- LTF (lactotransferrin)
- LYZ (lysozyme)
- OPN3 (opsin 3)
- POSTN (periostin)
- RGS4 (regulator of G protein signaling 4)
- SDC1 (syndecan 1)
- SLPI (secretory leukocyte peptidase inhibitor)
- TFRC (transferrin receptor)
- TRIM29 (tripartite motif containing 29)
- VAT1 (vesicle amine transport 1)
- ZFP36L2 (ZFP36 like 2 zinc finger CCCH-type)
